# SA-1459849

Organism: Homo sapiens
Source: Enrichr library LINCS L1000 Chem Pert Consensus Sigs
Set type: genes differentially expressed after treatment with a drug or compound
Resource: https://maayanlab.cloud/sigcom-lincs/#/Download

Up-regulated or higher (248):
SSBP1, GPA33, DHCR7, CEACAM5, FZD10, NEFM, XPOT, COMP, SCPEP1, CAVIN3, G3BP1, TCEA2, IFI27, DNAJB6, PNMA8A, IFT57, GBE1, NAP1L1, EPHB3, GSPT2, PODXL, BEX3, CA2, CD163, PKP1,
CD93, NOX1, TOP2A, HIRA, SNTB2, UCHL5, SEC61A1, MYB, APOD, IDE, CEACAM7, THYN1, ZNF750, FGG, S100A13, TF, CEMIP, EPS8, TEX2, S100A9, MCM4, TIMP3, HMGCS1, ETS2, CDCA4,
LSM5, DDX21, G0S2, ADM, PRDX4, LAMP5, KRT15, KRT14, ATP1B3, DSC3, PRG2, DEFA4, MMP9, MDK, KRT5, SFPQ, TCTN2, MARCKSL1, SLC6A14, RCAN1, HPRT1, ARG1, ATP5PD, IGFBP6, TXN,
MSANTD2, CRK, ADD3, USP22, MECOM, AEBP1, GTPBP8, NRN1, COL6A2, SPARC, PRPS2, TFRC, LTBP2, S100A8, MAP7, TYRP1, CXCL14, SPRR1A, CYB5R2, SLC26A2, NTRK2, CD248, ELANE, NES, CHI3L1,
NREP, FABP4, CRABP2, DLC1, ID1, CFD, KLF5, TESC, SLC25A37, SPRY4, COL17A1, RGS5, GLTP, INSR, EPHA3, TLK2, ACAT2, PRKDC, AKAP1, DHCR24, S100A12, CALML3, FERMT1, DLD, SCD5,
ZW10, DSG3, MCM2, SLC2A1, MPZL2, HMMR, FANCE, THBS2, SDC1, KIAA0319L, TBC1D9B, CSNK1E, PROM1, APLP2, DUSP7, CA12, CLEC2B, SLC6A8, FABP5, CLDN8, SEC61G, NID2, SPINK5, PTGDS, LXN,
GGH, CFH, MXRA7, PTDSS1, SPRR1B, THY1, COL1A2, DENND1B, ZNF430, MAGED1, MPO, LDLR, FRZB, ANGPT2, BPI, ACTA2, MXRA8, XK, CLEC11A, SERPINF1, NCAPG2, ASXL2, PTPRN2, PLXNA1, STEAP1,
GREM1, SERPINB3, PIP, LYPLA1, ICAM1, ATP1A1, KCNJ2, INHBA, TP63, FEZ1, NFATC3, SYT1, TCN1, CA4, ADAT1, BRIP1, NOTCH3, TMEM204, OPHN1, MAB21L2, MAD2L1, RELN, TMEM45A, YWHAB, CPOX,
CHEK1, CDK4, FCGBP, DNAJB1, USP13, PLPPR4, CLCA4, PLSCR3, WIF1, DPYSL3, GMFG, TAGLN, GJA1, A2M, SERPINB5, RBM3, LOX, SLC12A2, SMAGP, CEACAM8, BPIFA1, DPYSL2, LEFTY1, CSTA, PLCXD1,
NUDT11, CD14, MGP, PDGFRA, LYZ, P2RX5, MRPS33, ITGB2, CXCL12, CHRM3, RPS4Y1, BEX1, PKP2, TRIM29, PCOLCE, SERPINB4, KRT6A, CEACAM6, RAPGEF5, KRT6B, MAB21L1, MUC4, LY6D

Down-regulated or lower (243):
ABAT, ABCC3, ABCG1, ACP5, ACSL3, ACSM3, ADGRG6, AGR2, AGT, AKAP9, AKR1C2, ALDH1A2, ALDH1A3, ALDOB, ALOX5, AMIGO2, ANKRD36, ANPEP, ANXA10, ANXA3, APMAP, APOBEC3G, ARAP2, ATF3, BAZ2B,
BCHE, BCL6, BDH2, BECN1, BIK, BLNK, BST2, BTBD3, C1QTNF3, C4BPB, CAMK2N1, CAPG, CAVIN2, CCL13, CCL4, CD9, CDC25B, CDKN2A, CHN2, CLU, COBL, COBLL1, COL4A5, COLEC12, COTL1,
CPS1, CSF2RA, CSRP1, CTSL, CXCL11, CXCL13, CYBRD1, DAPK1, DDAH1, DENND2D, DHRS2, DLX2, DNAJC12, DRAM1, DST, DSTN, ECHDC2, EFHD1, EGR1, EIF2AK3, ESR1, EVI2A, FAM110B, FAXDC2, FMR1,
FOSB, FOSL2, FOXO1, FPR3, FTH1, FUCA1, FUS, FZD5, GALNT7, GATA3, GATM, GBP1, GC, GPR137B, GPX1, GSDME, GSTT1, GZMK, HCFC1R1, HERC5, HHEX, HIBCH, HLA-DMA, HLA-DMB, HLA-DQA1,
HMG20B, HNMT, HNRNPC, HNRNPH3, HOXB2, HOXB6, HPSE, ID4, IDO1, IFI44, IFI44L, IFIH1, IFIT1, IFIT2, IL15, IL17RB, IL1R1, IL6ST, INSIG2, IRF9, ISG15, ITGAV, ITSN2, KCTD14, KCTD5,
KLRK1, KRT18, KRT7, LAMP1, LGR4, LITAF, LRBA, LRIG1, LRRC17, LSM2, LYPD1, MAMLD1, MAN1C1, MEIS1, MEX3D, MT1M, MYO5C, NAB1, NCKAP1L, NEFH, NR2F1, NR3C1, NSA2, NSMF, NUDT9,
OSBPL3, P4HTM, PALLD, PBLD, PBXIP1, PCK1, PDGFC, PDIA3, PDK4, PER3, PFKP, PFN1, PIP4K2B, PLAAT3, PLAAT4, PNMA2, PPP1R3C, PRKCZ, PROCR, PRP4K, PRPF40A, PRUNE2, PXDC1, QPCT, QPRT,
RAB17, RAB20, RAB5C, RAMP1, RBP4, REG3A, RERE, RHOB, RNF167, S100P, SAMD4A, SCUBE2, SENP6, SERPINB2, SGPP1, SH3BP4, SIDT2, SLFN12, SMAD7, SNRNP70, SORD, SOWAHC, SOX13, SPON1, SPTBN1,
SRC, SRRM2, SST, ST6GAL1, STAT4, TACSTD2, TAPBP, TARDBP, TBC1D4, TBC1D8, TBC1D9, TBL1X, TCIM, TDO2, TFPI, TGFBI, TGFBR2, TGM2, TIA1, TJP2, TKTL1, TMEM100, TMEM185B, TNFAIP2, TPD52,
TPD52L2, TRAF4, TRIB2, TSPAN12, TUBB2A, TXNDC9, UBR4, USP47, VAMP8, WASHC4, WDFY3, WDR19, WLS, ZFP36L1, ZFYVE16, ZNF232, ZNF410, ZNF586
